Emt Used Subjected Hiseq GSE125369 1
Homo sapiens, Enrichr library RNAseq Automatic GEO Signatures Human

Study: GSE125369
Set type: genes differentially expressed between conditions of a GEO RNA-seq study

Up-regulated or higher (250):
TMEM9, PDE3A, PRKAR2B, PEA15, STC1, CNTN1, CRIM1, CALD1, COL12A1, NEXN, MAP3K8, PAM, CXCL8, C1S, CP, BHLHE41, GLS, THBS1, AMIGO2, CDK6, LTBP2, ADAM19, PPP1R18, LPP, PDE7B,
LIF, GLIPR1, KLHL5, FLNA, CTSC, CLIC4, COL5A2, CCN1, IGFN1, LOXL2, FOXF2, ELL2, TGFBI, CALU, FERMT2, ITGA1, CSRP1, CCN2, TENM2, APOL1, COL7A1, LPCAT2, KIRREL1, ACO1, IGFBP7,
MARCHF4, ARRDC3, FOSL2, CNN2, BDNF, FGF5, CPS1, CXCL1, ZNF469, MYH9, MSN, AKAP12, DNER, VCL, CD46, SORT1, HYCC1, MRC2, PRNP, LIMA1, VGLL3, CD99, SPOCD1, STK17A, NPTXR,
NFKBIZ, BACE1, GNAI1, ENO2, TPM1, FN1, OGFRL1, MOK, GPR176, TRIO, SIPA1L1, SPHK1, LRP12, ITGA11, DKK3, COL4A2, ZYX, CCDC80, C3, DSG2, VEGFA, HCN2, NPTX1, ALPK2, TNNT1,
MAGEA6, SPARC, PDLIM7, MMP2, BMAL2, SEL1L3, ITGA5, PALLD, ACTN1, ID3, RUNX1, ADD2, KLF7, BMPER, RAI14, TPM2, INHBA, PPP1R3C, GNG11, RARB, LIMS1, TGFB1I1, BDKRB1, EPAS1, PLOD2,
RHOB, DDIT4, MT2A, ST3GAL1, TLN1, KCNMA1, GABRA5, SOD2, TNIP1, PBX1, NDRG1, CD44, TAGLN, CNKSR2, FHOD3, SAMD4A, ADAM23, CREG1, MARCKS, CCL2, KIAA1549L, ARHGEF40, ITPRIP, CAV1, TFPI2,
NRP2, FOXP1, SLC2A1, SLC25A37, SLC9A7, IER3, ANXA6, SPP1, PTPRD, ATXN1, P4HA1, CCBE1, ANXA8L1, CDCP1, NRXN3, SH3BGRL, COL4A1, EFEMP1, ALCAM, RAB31, NEK7, TMOD2, GPAM, TSPAN7, SORCS2,
EPHB2, CDH2, ADAMTS12, MXRA7, STC2, DRAM1, CITED2, ITGB3, PALM2AKAP2, SLC2A3, KALRN, ITGB1, LRP1, ACSL4, SYNC, ERRFI1, LRP11, DUSP1, APBB2, ACKR3, HEG1, PARVA, ADGRL2, SFMBT2, ATP8B2,
SIRPA, NOTCH2, LBH, ZC3H12A, XYLT1, HSP90B1, ROBO1, APOL2, KCNJ6, NAV1, TMEM158, FAM111A, KITLG, PTPN14, TGM2, PHLDA1, OPTN, FOXD1, TNS1, ANXA8, LTBP3, IGFBP3, C1R, SPEG, AKR1B1,
ARHGAP31, GAS6, KDM3A, BCAT1, CCDC9B, NFYB, PID1, FGF2, PLEKHA2, CDC42EP3, IL11, NKX3-1, PLBD2, TANC2, ITGAV, DSE, NDST1, JAM3, VCAN, NPC2, SERPINE1, FSTL1, ARPC5, STXBP5, DCBLD1

Down-regulated or lower (250):
ABCA1, ABCB6, ABCC2, ABCG2, ABHD15, ABLIM1, ADA, ADGRG6, ADM, AGMAT, AKR1B10, AKR1C1, AKR1C2, AKR1C3, ALDH1A3, ALDH2, ALDH3A1, ALDH3A2, ANKRD33B, APOC1, AREG, ARHGAP26, ARHGAP29, ARRB2, ATP10A,
AVPI1, B4GALT4, BAAT, BAHCC1, BCL2L1, C19orf33, C1QTNF6, C5, CABLES1, CACNA1G, CACNG6, CALCOCO2, CAMK2D, CAMK2N1, CAPG, CCN5, CD38, CDA, CDC25B, CDC42EP4, CDH1, CHMP2B, CKB, CLDN2, CLU,
CNNM1, CNTNAP3, CNTNAP3B, COL27A1, COL4A6, CPLX2, CPPED1, CPT1A, CRIP1, CTSL, CYB5B, CYBA, CYP4F11, DCDC2, DIO2, DKK1, DMTN, DOK4, DPYSL3, DUSP16, DYNC2I2, ECH1, EDN1, EEIG1, EHD1,
ELF3, EMP1, EPB41L4B, EPS8L2, EREG, EVA1C, F2RL1, FA2H, FADS2, FAM107B, FBN2, FCHO1, FDFT1, FGFR1, FGFR4, FLNB, FRAS1, FRMD3, GABRE, GCNT3, GFRA1, GGT1, GLDC, GLP2R, GPCPD1,
GPRC5A, GPRIN3, GPX2, GRAMD1B, GRIN2B, GRIN2D, GSDMD, HAPLN3, HGD, HIP1, HMGCS1, HNF4A, HOXC13, HPGD, HR, HSD3B7, IER5, IGSF11, INA, INAVA, ISYNA1, ITGB4, ITPK1, JAG1, JAG2,
JUP, KLF5, KRT18, KRT8, LACTB, LACTB2, LAMA5, LGALS3, LGR4, LIPH, LLGL2, LMCD1, LPAR1, LPIN2, LXN, MALL, MAP3K14, MAP7, MAP7D2, MAPRE2, MCU, MFGE8, MGLL, MISP, MMP24,
MSI2, MTUS1, MUC13, MUC3A, MYEOV, MYO15B, MYO18A, MYO5C, MYRF, NCOA7, NPAS2, NUPR1, NXN, OSBPL10, PAPLN, PCDH9, PCED1B, PCSK5, PDE1C, PDK4, PDXK, PHLPP1, PLAAT3, PLCD3, PLCE1,
PLEKHA6, PLEKHG3, PLS1, PLXND1, PMP22, PPFIBP2, PPP1R14A, PRAG1, PREX1, PROSER2, PRXL2A, RAB11FIP1, RASEF, RBM47, RHOF, RHOU, RHPN2, RND1, RNF157, RNF19A, RNF213, ROR1, RTN4RL2, S100A10, S100A4,
S100A6, S1PR3, SACK1H, SAT1, SCD, SCN9A, SEPTIN9, SERPINB1, SH2D5, SLC25A10, SLC26A2, SLC27A2, SLC35F6, SLC3A2, SLC43A2, SLC47A1, SLC7A5, SPAG1, SPINT2, SRC, SREBF1, ST6GAL2, STAT3, STK32B, STOM,
SYNE1, SYNGR2, SYT13, TACC2, TBC1D8, TBX3, TESC, TFAP2C, THBD, TM4SF20, TM4SF4, TMC5, TMEM106B, TMEM97, TNFAIP2, TNS3, TNS4, TOB1, TRAF2, TRAM1, TRIM47, TRNP1, TSPAN15, UACA, WNK2
